Organism: Homo sapiens
Source: Enrichr library Sciplex Drug Perturbation Signatures 2025
Set type: genes differentially expressed after treatment with a drug or compound
Resource: https://jaspar.elixir.no/

Up-regulated or higher (499):
ABCG1, ABHD17C, ABHD2, ABLIM1, ACOD1, ACTG1, ACTN4, ACTR6, ADAM15, ADRM1, AFAP1, AFF1, AFF4, AGR2, AK7, ALCAM, ALDH6A1, ANKLE2, ANKRD17, ANKRD27, ANKRD28, ANO10, ANP32A, AP1S3, AP3B1,
AP4E1, APOLD1, APTX, ARF4, ARFGEF2, ARIH1, ARL15, ARL6IP1, ARMC9, ARSG, ASPM, ATG14, ATP1A4, ATP6V1D, ATP8B1, ATXN3, ATXN7, AURKA, AUTS2, BABAM2, BCAS1, BCAS2, BCL2L1, BICRAL, BMPR1A,
BMPR2, BTBD7, BUB1B, CALCOCO2, CALM1, CAMK1D, CAMTA1, CAV1, CCAR1, CCDC112, CCDC85C, CCND1, CCT4, CCZ1B, CD44, CD81, CD9, CDC25C, CDC37, CDK12, CDV3, CENPE, CERS4, CHPF, CHURC1,
CLPX, CLSTN1, CLTB, CMBL, CNNM2, COG4, COG5, COG7, COPE, COX5A, COX6C, COX7A2, CPEB3, CPT1A, CPT2, CRY2, CSDE1, CSE1L, CST3, CTPS2, CUEDC1, CUL3, CYP1B1, CYP20A1, CYP24A1,
CYRIB, DCAF7, DDX42, DENND4A, DGKE, DHDDS, DHX57, DIP2A, DLG5, DLGAP5, DNM2, DNMBP, DOCK1, DOP1B, DSPP, DST, DSTN, ECE1, ECHDC2, EEIG2, EIF2AK3, EIF3I, EIF4B, EIF5AL1, EIF5B,
ELAPOR1, ELF2, ELP2, ENO1, EPB41L1, EPHA4, EPHA7, ERBB4, ERCC6, ERGIC1, ESRP1, EXOC2, EXOSC1, EYA2, EZR, FAABTP, FAU, FAXDC2, FBXO28, FCHSD2, FHIT, FLNA, FLNB, FNBP4, FOXK2,
FUT8, FZR1, G3BP1, GAN, GATAD2B, GDI2, GFRA1, GINS1, GIPC1, GNA14, GNPNAT1, GNPTAB, GNS, GPATCH2L, GPSM2, GREB1, GRHL2, GSE1, GSPT1, GTF2A1, GTF2I, GTF2IRD1, H2BC15, HDLBP, HEATR6,
HIP1, HIVEP3, HMCN1, HMMR, HNMT, HNRNPC, HOMER2, HP1BP3, HPS3, HS3ST3A1, HSCB, HSF1, HSPA4, IGBP1, IGF1R, IGFBP5, IGSF1, IMMP2L, INF2, INTS2, INVS, IRF2BPL, IRS1, IRX3, ITGB4,
ITGB5, ITGB6, ITPRID2, JARID2, JPT1, JUP, KCTD20, KDELR1, KDM2B, KDM4B, KIAA1217, KIAA1328, KIF14, KIF2C, KIF5B, KLF7, KLHDC3, KPNA6, KRT15, KRT18, KRT19, KRT8, KRT80, KRTAP11-1, LAMP2,
LDLRAD4, LDOC1, LGALS3, LMTK2, LRP1B, LRRFIP1, LSM4, LTBP4, LUC7L, LXN, MALRD1, MAML3, MAP3K11, MBNL2, MBTD1, MED13, MEGF9, MEIS1, METTL15, MFSD11, MGP, MINDY2, MIS18BP1, MLH1, MLXIP,
MMP16, MPP2, MRPS18B, MRPS23, MRPS25, MRPS27, MSI2, MTIF2, MTSS1, MUC16, MXD1, MYH9, MYO10, MYO5C, MYO9A, N4BP2L2, N4BP3, NAALADL2, NADK, NAV1, NAV2, NCKAP5, NCOR2, NDE1, NDUFA2,
NECAB1, NFATC3, NFE2L2, NKAP, NLN, NPEPPS, NPNT, NPRL3, NSUN6, NUAK1, NUP54, NXNL2, ODF2, OLA1, OSBPL9, PA2G4, PAAF1, PABPC1, PACS1, PAFAH1B3, PAWR, PDLIM7, PDS5A, PFDN4, PGR,
PHF14, PHF3, PHGDH, PIK3R1, PIP5K1A, PKM, PLCB4, PLXDC2, POLR2A, POTEF, PPFIBP1, PPM1D, PPP2CB, PPP2R3A, PPP2R5C, PPP6R3, PRAG1, PRDX4, PRKAG2, PRKCE, PRKCSH, PRLR, PRNP, PROC, PRPF40A,
PRR11, PRRC2C, PSMA7, PTK2, PTPN1, PTPN12, PTPRF, QRICH1, RAB10, RAB3GAP1, RAB5A, RAD51C, RBMX, RBPJ, RC3H1, REPS1, RGS17, RHOBTB3, RHPN2, RNF168, RNF19A, RNF26, ROCK2, RPL14, RPL27,
RPL3, RPL30, RPL31, RPL32, RPL35, RPL37, RPL37A, RPL5, RPLP0, RPLP1, RPRD1A, RPS15, RPS16, RPS19, RPS21, RPS24, RPS27A, RPS28, RPS29, RPS3, RPS5, RSU1, RUFY1, S100A10, SACK1B,
SAP30BP, SART3, SAV1, SCAF11, SDCCAG8, SEMA3C, SEMA4B, SEMA4D, SETX, SF3B1, SH3BP4, SH3BP5, SIDT1, SIPA1L3, SKP1, SLC16A6, SLC22A23, SLC24A3, SLC35D4, SLC43A2, SLC7A5, SLTM, SMARCC1, SNX29, SNX6,
SORT1, SOX4, SPATA17, SPATA20, SPDEF, SPG11, SRGAP1, ST3GAL1, ST3GAL3, STARD13, STC2, STIL, STN1, SUCO, SULF2, SUN1, SVIL, TAB2, TANC1, TARS2, TBC1D16, TBC1D8, TBL1XR1, TEX14, TFF1,
TFG, TFRC, TGFB1, TGIF1, THADA, THOC7, TIAM2, TLK2, TMED10, TMEM165, TMEM184B, TMEM65, TMOD3, TMSB10, TNRC18, TNRC6A, TNRC6B, TOM1L2, TPM1, TPX2, TRIM28, TRPM7, TSC22D1, TTC19, TTC3,
TUBB, TUBD1, TUT7, TXNIP, UBAP2, UBC, UBE2E1, UBE2G2, UBE2J1, UBE3D, UBE4A, UBE4B, UBL3, UBL4A, UBN1, UQCR11, URB1, URI1, USP36, USP8, VANGL1, VPS72, WASF2, WBP11, WDR37,
WDR59, WNK1, WWC3, WWP2, WWTR1, XIAP, XPNPEP3, XPO1, YIPF4, YLPM1, YY1, ZCCHC7, ZFHX3, ZFP36L1, ZFP36L2, ZMYM2, ZNF217, ZNF281, ZNF33B, ZNF638, ZNF706, ZNF839, ZNF91, ZRANB3

Down-regulated or lower (499):
SKA2 SYTL2 SH3D19 CDKAL1 GLO1 DNAJC1 LARGE1 IFI27 CHD6 MUSK SETD5 CENPB FBXL17 SCD RAP1A TRIP11 DPYD BAZ1A PICALM INIP ARHGAP35 RORA ROCK1 PARP14 ARID5B
TPR FOXP1 RAB3GAP2 SRBD1 COA1 GPD2 HSPA8 PTPN18 ATAD2 UBE2Z SYT1 GALK2 LMNB1 MASTL ECPAS BCL2 GAREM1 MACROH2A1 ANO6 ARL3 MCM4 CTNND2 ZER1 GPATCH2 STAU1
FRMD5 PUM1 RETREG1 DNAJC3 DESI2 CHPT1 EEA1 BRIP1 FASN NCOA3 SON GOLM2 SIPA1L1 HNRNPD CHD4 TPD52L1 BCAS4 CLDN7 HNRNPK BTRC ZHX3 STRN3 NFATC2 CLDN4 RC3H2
TSPAN14 AVL9 OSBPL10 MYO5A USP32 SMC4 SPIDR DCP2 PIAS1 CENPP UBE3C EPCAM GNGT1 TMCC1 RPL8 DGKH BCLAF1 GAPDH DIP2C THRB HIBADH MAP4 FANCI XBP1 BTBD9
COPS6 MAP4K4 HELZ2 ITGA2 TNPO1 STARD10 BSG MYO1E TCF12 SLC35F5 TPT1 CHD8 CDT1 ARID4B KIAA1671 AP1G1 RBM6 KMT2C PLK2 IDE POLA1 MEIS2 RAB3D ISG15 CTCF
EXOC6 GRB2 ABCA12 CNBP SEMA3B DDRGK1 CLASP1 RTN4RL1 THOC2 MARK3 RPL7A CPLANE1 TRPC1 RBM39 ZDHHC20 LOC102724023 TMEM164 CALCR FBXO34 RPSA VMP1 NEDD4 CCDC88C MAPK1IP1L HACD3
UPF2 KANTR DTNA FAF1 MROH1 DCDC2 PHPT1 PUM3 SH3BGRL IMMT AHI1 LGALS3BP SAMD9 PKN2 LLGL2 MAST4 TMX1 VAPB DSCAM EEF1D RBPMS COMMD10 ATP6AP1 SMG7 SLC35E1
CD276 NRP1 COX8A CALR EIF2AK2 NIPBL RPS6KB1 TRIM33 ANKRD11 EIF4G1 FGF13 CMIP NF1 CYBA NCOA2 NHSL1 ARID2 OSBP2 OPA3 FDPS HDGFL3 ATP6V1A ZNF148 EXT1 PARD3B
EPB41L2 WWOX DHX9 POGZ PHACTR2 PKIB GLE1 DLG1 CAPZB FARP1 MPDU1 ST6GALNAC2 PER2 NOXA1 SRRM1 CHD9 ILF3 PIP4K2A VSIG10 ASH1L ZFAT FBXL18 UBE2B H1-3 NUP62
SYNE2 TGOLN2 GALNTL6 PHTF2 NRIP1 RAB8A RPS4X SQLE ITGB1 MRPL48 APPBP2 PRKCA EIF4G3 NASP MBD5 PCSK6 NCAPG2 RANBP17 ATG7 RBBP4 TRIM44 PIGM CDH18 HERC1 ADCY1
EEF2 FAM120B CDK13 ZFAND3 IFITM3 FIGN APOD BRCA2 SLC1A5 SRPK2 LRBA NHS TRAPPC9 GNB1 SLC9A1 RPS9 BAG3 MYL12A CRYBG1 TAPBP IGFBP4 UBE2E2 RAD21 UBA2 MED13L
TMEM150C SRSF4 TAOK3 LMBR1 TRIO MTHFD1 ARB2A BST2 P4HB GATA3 MTA3 SLC25A21 VPS13B SET TANC2 PITPNC1 C2CD5 SHROOM2 H1-10 KPNA1 AGO2 PRPF40B PPP1R12B KYNU AGAP1
RNF213 GALNT6 PTBP1 BCAS3 PSME1 CCNT2 PHF20L1 RGS6 PIK3CB CDK6 GPR137C SLC12A2 FRYL COP1 RABGAP1 HS6ST3 USP7 TPM4 NR6A1 MYBL2 NECTIN2 AIG1 PARD6B CA12 RAB7A
CREBBP CADPS2 LDLR NUP210 RPS12 ALMS1 MED12L DIAPH1 REV3L ARSD IQCE KIF23 COBLL1 NBEAL1 EGR1 PIEZO1 HECTD4 APP PRKD2 RABEP1 JMJD1C GMPS DIDO1 EMCN STAT1
MCM6 MEF2A METTL16 MARCHF5 GNA12 FREM2 FGD4 GNAS EPN2 ARHGAP10 USP3 NEK7 CLTC WWC1 INSR H3-3B NCOA1 GPATCH8 DAG1 MAPK9 TMEM64 GTF3C1 GMDS FOXJ3 MYO6
CHD7 TMPRSS4 MACC1 RAB28 PCED1B BRWD1 GPHN SHANK2 COL4A5 KPNB1 DTNB BRI3BP KDM2A SLC38A1 PBX1 ABL1 SND1 TACSTD2 KAT6B TNKS2 STK24 HELZ POLE2 DLC1 SLC19A2
SENP6 AK1 PLCB1 MYO1D CRTC1 PMP22 RBM47 WEE1 MB21D2 PBX4 SGMS1 SRSF10 TBC1D9 FAM168A TFAP2C TUG1 RNF149 ATAD2B SNX13 MXD4 SLC39A6 PLXNB2 DHCR7 SCRN1 NPAS3
SPOP MPP7 HOOK2 LRP10 PCNT RPL29 CNNM3 CHCHD3 ZBTB2 SMC1A KANSL1 VAV2 BCL9L INTS6 ADCY9 RAI1 LITAF NRG3 IFI6 UBR5 PTPRG PTPRK SYNGR2 PIGU NSD3
PLEKHA6 R3HDM2 ATXN7L1 RIGI KIAA1191 SQSTM1 ZNF678 NFAT5 TM7SF3 SMYD3 LGALS12 HSPH1 RAD51B BICD1 SMIM44 PLEKHA7 MICU1 H2BC8 SPATS2L USP34 NCAM2 AHCTF1 NUP153 RCOR1 TNK2
ADI1 SHISA9 CBX5 CTSD PSMD4 TSEN54 FANCA NEBL VTI1A RACK1 AKAP9 ADAR RBBP7 SLC25A1 SARAF EPS15L1 CLU PLPP3 TEAD1 GNB2 THSD4 ZBTB4 IREB2 MED29

Gene set: MCF7 FASUDIL 10UM 24H
